# CPC005 VCAP 6H-fluphenazine dihydrochloride-10.0

Organism: Homo sapiens
Source: Enrichr library LINCS L1000 Chem Pert
Set type: genes differentially expressed after treatment with a drug or compound
Resource: https://clue.io/

Up-regulated or higher (10):
NAXD, KCNK1, CPSF1, CA12, NTRK2, ARHGAP28, NOTCH1, CDK2, ASIC2, DSG2

Down-regulated or lower (15):
ALMS1, ATP6V0E1, CNOT7, CUL9, DTNA, EPS8, HSPG2, ITGA8, NEU2, NPR2, OR10J1, P2RY14, PMP22, PPP1CA, RBCK1
